Experiment: ARX KO MOUSE GSE12609 CREEDSID GENE 27 DOWN
Species: Mus musculus (genes given as human orthologs)
Database: ChEA3 benchmark signatures
Content: genes that go down after a single transcription factor is knocked out, knocked down or overexpressed (GEO study)

Genes (298):
ATRX ZC3H15 LRRC58 BPNT2 SFPQ SF3B1 MTF2 EEF2 RHEB HNRNPA2B1 LDHA TEAD2 PAK3 LHX8 RPS6 SNRPE CCT2 PLAGL1 HNRNPUL1 PTP4A2 CCAR1 SMC3 BCLAF1 TUBB3 CENPF
THOC2 GARS1 SEPTIN3 EIF4G2 PTGES3 USP1 SRSF6 CYB5R4 PTPRZ1 USP22 EZR LRATD1 DACT1 MCM7 CDK2AP1 TOP1 PRC1 BMS1 BIRC2 KLHL13 SMC4 TCERG1 MDK PUM1 PSMC3
CELF2 GDI2 NUCLEOLIN NME2 SYBU SET DSTN HSP90AB1 NAP1L1 PPM1G MEX3C CITED2 MTPN RPL39 MCM2 GOLM1 TMEM47 RPS10 NBEA PSMD14 HNRNPH1 CCP110 KPNB1 UBC NAA15
CENPE CDK1 MBOAT2 MEIS2 RBM7 EIF2S2 RAB6A TAC1 RPS8 RPL36AL YWHAE NFIB DYNC1I2 TUBB2B EPHA4 IRS1 NAV1 HAUS3 DDX3X RDX STRN3 GAD2 DENND5A HNRNPA0 CRMP1
RBM5 PTMA CLIC4 EPHB1 FBXO5 NEUROD6 ACTR3 NUDT4 GLCCI1 SMARCA4 MATR3 INA CCNL1 RPLP1 HSP90AA1 RPL36A FRMD4A MACROH2A1 DDX39B PABPC1 TCP1 CDCA7 HSPD1 PCBP1 KLF7
CASP8AP2 FOXG1 RGS2 ROCK1 PRIM1 MN1 RASA1 EFHD2 RPL23 MARCKS ODC1 CDH2 TFDP1 NCAPG2 RARB COP1 VCP TAOK1 PRPS1 PCNP ACAT2 IPO7 CCNG2 YBX3 P4HB
PBK RRM2 DEK DHX36 CKS2 H2AX FOXP2 RPLP0 DPYSL2 SOX11 PIGQ SPAG9 HNRNPLL NPM1 H1-0 HMGCS1 PBRM1 SH3BGRL CCNA2 CSE1L ZNF292 DLEU2 DDX6 G3BP2 APBB2
UPF3B ELMOD1 HNRNPA3 TIPIN RPLP2 BUB1 SHB HYCC1 CEMIP2 PSMD6 PFN2 FYN HDAC2 VSTM2A ACKR3 NEFL SPATA13 CCT6A CTBP1 RAD21 PAICS RNASEH2B ZBTB18 ANP32B ANKRD50
MSH6 SP1 CXCR4 SEPTIN5 KIF26A GNAI2 NREP NUCKS1 ISL1 RPL28 SLC12A2 PCBP2 ERO1A ARL6IP1 CFL1 TMEM123 INTS6 MEX3B LRCH2 RPS26 MEX3A UBE2C ANP32A CTNNA2 PSIP1
EIF3A TBL1X RPL14 BCL11B CCND2 RPL21 HMGN5 KPNA2 LAMP1 CSDE1 MIS18BP1 EBF1 TOX2 MIAT TPI1 MCM4 FAT1 VIM MAD2L1 RPL10A CCDC88A EIF3E MAF ABRACL RACK1
ZC3H11A RO60 RBM25 WDR82 GAS2L3 PLXNA2 FLRT2 TRIM28 KHDRBS1 DNAJC9 DDAH2 MALAT1 TPR ARHGAP11A EIF5 MCM6 DCX PDPN DDX1 LUC7L3 SEPTIN7 EPHA3 GPC1 UBL3 EZH2
CKB CNOT6 IGFBP4 NONO AGO1 DDX5 TKT MKI67 SEPTIN9 NIPBL TOP2A CCNI XPO1 ANP32E PGK1 NR2F1 BCL11A HNRNPU BACH2 ZBTB20 SSRP1 FOXP1 IVNS1ABP
